Gene set: CPC009 HEPG2 6H-BRD-A75301702-10.0
Species: Homo sapiens
Database: Enrichr library LINCS L1000 Chem Pert
Set type: genes differentially expressed after treatment with a drug or compound
Resource: https://clue.io/

Up-regulated or higher (45):
- AAK1 (AP2 associated kinase 1)
- ABCC5 (ATP binding cassette subfamily C member 5)
- ABCD3 (ATP binding cassette subfamily D member 3)
- ABI2 (abl interactor 2)
- ADH5 (alcohol dehydrogenase 5 (class III), chi polypeptide)
- AGK (acylglycerol kinase)
- AQP7 (aquaporin 7)
- ATXN10 (ataxin 10)
- B9D2 (B9 domain containing 2)
- BATF (basic leucine zipper ATF-like transcription factor)
- BFSP1 (beaded filament structural protein 1)
- CALD1 (caldesmon 1)
- CCKBR (cholecystokinin B receptor)
- CD300A (CD300a molecule)
- CLPX (caseinolytic mitochondrial matrix peptidase chaperone subunit X)
- DHX29 (DExH-box helicase 29)
- DHX38 (DEAH-box helicase 38)
- DMPK (DM1 protein kinase)
- DPM3 (dolichyl-phosphate mannosyltransferase subunit 3, regulatory)
- DSG2 (desmoglein 2)
- DYNLT3 (dynein light chain Tctex-type 3)
- EDA (ectodysplasin A)
- EDNRB (endothelin receptor type B)
- ETHE1 (ETHE1 persulfide dioxygenase)
- FLT1 (fms related receptor tyrosine kinase 1)
- FRZB (frizzled related protein)
- FTSJ1 (FtsJ RNA 2'-O-methyltransferase 1)
- GJD2 (gap junction protein delta 2)
- GTF2H2B (general transcription factor IIH subunit 2B (pseudogene))
- HINT1 (histidine triad nucleotide binding protein 1)
- ITGB5 (integrin subunit beta 5)
- KAT8 (lysine acetyltransferase 8)
- KIF22 (kinesin family member 22)
- KXD1 (KxDL motif containing 1)
- NAXD (NAD(P)HX dehydratase)
- PATJ (PATJ crumbs cell polarity complex component)
- RFC2 (replication factor C subunit 2)
- RPAIN (RPA interacting protein)
- SEC63 (SEC63 protein translocation regulator)
- SMYD3 (SET and MYND domain containing 3)
- SSBP2 (single stranded DNA binding protein 2)
- WASHC3 (WASH complex subunit 3)
- YIF1B (Yip1 interacting factor homolog B, membrane trafficking protein)
- ZNF821 (zinc finger protein 821)
- ZNF83 (zinc finger protein 83)

Down-regulated or lower (45):
IGFBP1 SPAG7 PDIA6 CDC14B ATXN7L1 ST7 RPA1 SOX11 PTPRF ALX3 NR4A2 WSB2 PKLR KCNJ12 EIF2B3 PCM1 ZNHIT2 RETREG2 BABAM2 DPYSL4 AOX1 CPOX ZNHIT6 ZNF783 REEP4
GFAP AURKA KLC2 ASAP3 CARMIL1 PTMA DLGAP4 CD59 MBNL1 IGFBP2 HADHA DDX19A NPEPL1 MYO1F CRIM1 FAM234B ADAMTS8 NTRK2 RNMT NMT1
